Organism: Homo sapiens
Source: Enrichr library LINCS L1000 Chem Pert
Set type: genes differentially expressed after treatment with a drug or compound
Resource: https://clue.io/

Up-regulated or higher (140):
- ACKR3 (atypical chemokine receptor 3)
- ACSF2 (acyl-CoA synthetase family member 2)
- ADD3 (adducin 3)
- ADH1B (alcohol dehydrogenase 1B (class I), beta polypeptide)
- ADH1C (alcohol dehydrogenase 1C (class I), gamma polypeptide)
- ADRB2 (adrenoceptor beta 2)
- ALDH2 (aldehyde dehydrogenase 2 family member)
- AMACR (alpha-methylacyl-CoA racemase)
- ANKRD13C-DT (ANKRD13C divergent transcript)
- ANXA4 (annexin A4)
- APOLD1 (apolipoprotein L domain containing 1)
- AQP1 (aquaporin 1 (Colton blood group))
- ASAH1 (N-acylsphingosine amidohydrolase 1)
- ASNS (asparagine synthetase (glutamine-hydrolyzing))
- ASS1 (argininosuccinate synthase 1)
- ATP1A2 (ATPase Na+/K+ transporting subunit alpha 2)
- BBLN (bublin coiled coil protein)
- BCHE (butyrylcholinesterase)
- BEX4 (brain expressed X-linked 4)
- BNIP3L (BCL2 interacting protein 3 like)
- BTG2 (BTG anti-proliferation factor 2)
- C1RL (complement C1r subcomponent like)
- CALCOCO1 (calcium binding and coiled-coil domain 1)
- CAMK2N1 (calcium/calmodulin dependent protein kinase II inhibitor 1)
- CAPG (capping actin protein, gelsolin like)
- CAT (catalase)
- CBS (cystathionine beta-synthase)
- CCNG1 (cyclin G1)
- CCNG2 (cyclin G2)
- CCPG1 (cell cycle progression 1)
- CFB (complement factor B)
- CFD (complement factor D)
- CITED2 (Cbp/p300 interacting transactivator with ED-rich tail 2)
- CPA3 (carboxypeptidase A3)
- CXCL3 (C-X-C motif chemokine ligand 3)
- CYP4B1 (cytochrome P450 family 4 subfamily B member 1)
- DDAH1 (dimethylarginine dimethylaminohydrolase 1)
- DDAH2 (DDAH family member 2, ADMA-independent)
- DDIT4 (DNA damage inducible transcript 4)
- EXPH5 (exophilin 5)
- F13A1 (coagulation factor XIII A chain)
- FCGBP (Fc gamma binding protein)
- FEZ1 (fasciculation and elongation protein zeta 1)
- FHL1 (four and a half LIM domains 1)
- FOXO4 (forkhead box O4)
- FSTL1 (follistatin like 1)
- GALNT12 (polypeptide N-acetylgalactosaminyltransferase 12)
- GOLM1 (golgi membrane protein 1)
- GSDMB (gasdermin B)
- GULP1 (GULP PTB domain containing engulfment adaptor 1)
- H2AC6 (H2A clustered histone 6)
- HBB (hemoglobin subunit beta)
- HBP1 (HMG-box transcription factor 1)
- HERPUD1 (homocysteine inducible ER protein with ubiquitin like domain 1)
- HMGCL (3-hydroxy-3-methylglutaryl-CoA lyase)
- IDH1 (isocitrate dehydrogenase (NADP(+)) 1)
- IFI27 (interferon alpha inducible protein 27)
- IFI44L (interferon induced protein 44 like)
- IFI6 (interferon alpha inducible protein 6)
- IFITM1 (interferon induced transmembrane protein 1)
- IRF7 (interferon regulatory factor 7)
- ISG15 (ISG15 ubiquitin like modifier)
- ITM2C (integral membrane protein 2C)
- JCHAIN (joining chain of multimeric IgA and IgM)
- LCN2 (lipocalin 2)
- LIMK2 (LIM domain kinase 2)
- MAF (MAF bZIP transcription factor)
- MAOA (monoamine oxidase A)
- MAPT (microtubule associated protein tau)
- MATN2 (matrilin 2)
- MFAP5 (microfibril associated protein 5)
- MKNK2 (MAPK interacting serine/threonine kinase 2)
- MT1F (metallothionein 1F)
- MT1M (metallothionein 1M)
- MT1X (metallothionein 1X)
- MVP (major vault protein)
- MXI1 (MAX interactor 1, dimerization protein)
- NEBL (nebulette)
- NMRK1 (nicotinamide riboside kinase 1)
- NUPR1 (nuclear protein 1, transcriptional regulator)
- OARD1 (O-acyl-ADP-ribose deacylase 1)
- OPTN (optineurin)
- ORAI3 (ORAI calcium release-activated calcium modulator 3)
- OSBPL1A (oxysterol binding protein like 1A)
- PBLD (phenazine biosynthesis like protein domain containing)
- PDCD4 (programmed cell death 4)
- PHGDH (phosphoglycerate dehydrogenase)
- PHYH (phytanoyl-CoA 2-hydroxylase)
- PIK3C2B (phosphatidylinositol-4-phosphate 3-kinase catalytic subunit type 2 beta)
- PIK3IP1 (phosphoinositide-3-kinase interacting protein 1)
- PLA2G2A (phospholipase A2 group IIA)
- PLAAT4 (phospholipase A and acyltransferase 4)
- PLCB4 (phospholipase C beta 4)
- PLEKHA5 (pleckstrin homology domain containing A5)
- PRSS23 (serine protease 23)
- PRSS8 (serine protease 8)
- RAB29 (RAB29, member RAS oncogene family)
- RAP1GAP (RAP1 GTPase activating protein)
- RPS4Y1 (ribosomal protein S4 Y-linked 1)
- SCGB2A1 (secretoglobin family 2A member 1)
- SEL1L3 (SEL1L family member 3)
- SELENBP1 (selenium binding protein 1)
- SELENOP (selenoprotein P)
- SEMA3C (semaphorin 3C)
- SERF2 (small EDRK-rich factor 2)
- SESN1 (sestrin 1)
- SH3BGRL (SH3 domain binding glutamate rich protein like)
- SLC1A4 (solute carrier family 1 member 4)
- SLC26A2 (solute carrier family 26 member 2)
- SLC2A10 (solute carrier family 2 member 10)
- SLC4A4 (solute carrier family 4 member 4)
- SPINK1 (serine peptidase inhibitor Kazal type 1)
- SSR4 (signal sequence receptor subunit 4)
- SULT1A1 (sulfotransferase family 1A member 1)
- TLE2 (TLE family member 2, transcriptional corepressor)
- TM7SF2 (transmembrane 7 superfamily member 2)
- TMC5 (transmembrane channel like 5)
- TMT1A (thiol methyltransferase 1A)
- TNFSF10 (TNF superfamily member 10)
- TNNC1 (troponin C1, slow skeletal and cardiac type)
- TNNT1 (troponin T1, slow skeletal type)
- TNS1 (tensin 1)
- TP53TG1 (TP53 target 1)
- TRAPPC6A (trafficking protein particle complex subunit 6A)
- TRIM22 (tripartite motif containing 22)
- TRPM4 (transient receptor potential cation channel subfamily M member 4)
- TSC22D3 (TSC22 domain family member 3)
- TSPAN3 (tetraspanin 3)
- TSPAN31 (tetraspanin 31)
- TST (thiosulfate sulfurtransferase)
- TWIST1 (twist family bHLH transcription factor 1)
- TXNIP (thioredoxin interacting protein)
- UCP2 (uncoupling protein 2)
- VAT1 (vesicle amine transport 1)
- VEGFA (vascular endothelial growth factor A)
- VIPR1 (vasoactive intestinal peptide receptor 1)
- WDTC1 (WD and tetratricopeptide repeats 1)
- WLS (Wnt ligand secretion mediator)
- YPEL5 (yippee like 5)
- ZKSCAN1 (zinc finger with KRAB and SCAN domains 1)

Down-regulated or lower (99):
- ABCE1 (ATP binding cassette subfamily E member 1)
- ACAT2 (acetyl-CoA acetyltransferase 2)
- ADORA2B (adenosine A2b receptor)
- AQP3 (aquaporin 3 (Gill blood group))
- BAZ1A (bromodomain adjacent to zinc finger domain 1A)
- BOP1 (BOP1 ribosomal biogenesis factor)
- BYSL (bystin like)
- C1QBP (complement C1q binding protein)
- CA12 (carbonic anhydrase 12)
- CDC25A (cell division cycle 25A)
- CDKN2A (cyclin dependent kinase inhibitor 2A)
- CHEK2 (checkpoint kinase 2)
- CYC1 (cytochrome c1)
- DDX10 (DEAD-box helicase 10)
- DPH2 (diphthamide biosynthesis 2)
- DUSP6 (dual specificity phosphatase 6)
- EDEM1 (ER degradation enhancing alpha-mannosidase like protein 1)
- EIF4A1 (eukaryotic translation initiation factor 4A1)
- ENO1 (enolase 1)
- EXOSC4 (exosome component 4)
- FABP5 (fatty acid binding protein 5)
- FABP7 (fatty acid binding protein 7)
- FAM216A (family with sequence similarity 216 member A)
- FOSL1 (FOS like 1, AP-1 transcription factor subunit)
- GINS2 (GINS complex subunit 2)
- GPRC5A (G protein-coupled receptor class C group 5 member A)
- GRWD1 (glutamate rich WD repeat containing 1)
- HOMER1 (homer scaffold protein 1)
- HPRT1 (hypoxanthine phosphoribosyltransferase 1)
- HSPD1 (heat shock protein family D (Hsp60) member 1)
- IER3 (immediate early response 3)
- INPP1 (inositol polyphosphate-1-phosphatase)
- IPO4 (importin 4)
- ITGB1BP1 (integrin subunit beta 1 binding protein 1)
- ITPR1 (inositol 1,4,5-trisphosphate receptor type 1)
- JMJD6 (jumonji domain containing 6, arginine demethylase and lysine hydroxylase)
- KIF20A (kinesin family member 20A)
- KRT6B (keratin 6B)
- LOC388796
- LRP8 (LDL receptor related protein 8)
- LTF (lactotransferrin)
- MMP3 (matrix metallopeptidase 3)
- MRPS2 (mitochondrial ribosomal protein S2)
- MRTO4 (MRT4 homolog, ribosome maturation factor)
- MYC (MYC proto-oncogene, bHLH transcription factor)
- MYLK (myosin light chain kinase)
- NAA15 (N-alpha-acetyltransferase 15, NatA auxiliary subunit)
- NDUFAF4 (NADH:ubiquinone oxidoreductase complex assembly factor 4)
- NHP2 (NHP2 ribonucleoprotein)
- NLE1 (notchless homolog 1)
- NME1 (NME/NM23 nucleoside diphosphate kinase 1)
- NOLC1 (nucleolar and coiled-body phosphoprotein 1)
- NOP16 (NOP16 nucleolar protein)
- NOP56 (NOP56 ribonucleoprotein)
- NPM3 (nucleophosmin/nucleoplasmin 3)
- NR4A2 (nuclear receptor subfamily 4 group A member 2)
- NTS (neurotensin)
- NUP98 (nucleoporin 98 and 96 precursor)
- ODC1 (ornithine decarboxylase 1)
- PAICS (phosphoribosylaminoimidazole carboxylase and phosphoribosylaminoimidazolesuccinocarboxamide synthase)
- PFAS (phosphoribosylformylglycinamidine synthase)
- PHLDA1 (pleckstrin homology like domain family A member 1)
- PHLDA2 (pleckstrin homology like domain family A member 2)
- PNO1 (partner of NOB1 homolog)
- PNP (purine nucleoside phosphorylase)
- POLE2 (DNA polymerase epsilon 2, accessory subunit)
- PPIF (peptidylprolyl isomerase F)
- PPRC1 (PPARG related coactivator 1)
- PRMT1 (protein arginine methyltransferase 1)
- PRMT5 (protein arginine methyltransferase 5)
- PSMD12 (proteasome 26S subunit, non-ATPase 12)
- PTGS2 (prostaglandin-endoperoxide synthase 2)
- PTS (6-pyruvoyltetrahydropterin synthase)
- PUF60 (poly(U) binding splicing factor 60)
- PUM3 (pumilio RNA binding family member 3)
- RGS2 (regulator of G protein signaling 2)
- RRP12 (ribosomal RNA processing 12 homolog)
- RRS1 (regulator of ribosome synthesis 1)
- S100P (S100 calcium binding protein P)
- SCARB1 (scavenger receptor class B member 1)
- SDC2 (syndecan 2)
- SERPINE2 (serpin family E member 2)
- SLC20A1 (solute carrier family 20 member 1)
- SLC25A32 (solute carrier family 25 member 32)
- SNRPA1 (small nuclear ribonucleoprotein polypeptide A')
- SPON1 (spondin 1)
- SQLE (squalene epoxidase)
- SRM (spermidine synthase)
- SRSF7 (serine and arginine rich splicing factor 7)
- SYNCRIP (synaptotagmin binding cytoplasmic RNA interacting protein)
- TCP1 (t-complex 1)
- TM4SF1 (transmembrane 4 L six family member 1)
- TSR1 (TSR1 ribosome maturation factor)
- UBE2S (ubiquitin conjugating enzyme E2 S)
- USP13 (ubiquitin specific peptidase 13)
- USP7 (ubiquitin specific peptidase 7)
- WDR12 (WD repeat domain 12)
- WDR43 (WD repeat domain 43)
- YRDC (yrdC N6-threonylcarbamoyltransferase domain containing)

Set: LJP005 HT29 24H-dovitinib-3.33
